CPC001 HCC515 24H-trichostatin a-10.0
Homo sapiens, Enrichr library LINCS L1000 Chem Pert

Set type: genes differentially expressed after treatment with a drug or compound
Resource: https://clue.io/

Up-regulated or higher (139):
ABCB6 CHRD ANGEL2 DST GHR TM4SF1 APOE PDGFRA CCL4 GADD45A IL6ST LAP3 KIF22 CHERP DHRS12 TEDC2 TAX1BP1 CPNE6 COPS8 FBXO24 DSTNP2 MAP2K2 TAF9B PROS1 VCAM1
ARHGEF18 H1-10 P2RX5 GSC2 XK EI24 RAB3GAP2 HSPH1 FNDC3B HLA-F-AS1 PATZ1 DCAF11 PLPBP CACNA1D DNMT1 ARHGDIA BTF3P11 ZNF586 NSG2 ACAT2 GALR2 KLHL35 ATP6V0A2 BHMT2 HLA-DRA
ASPH NRXN2 MEAK7 RIPOR1 CDK10 RTN3 APLNR GOLGA1 CD44 CASQ2 TAF1A HTR5A TRAPPC11 ANKRA2 MYNN MEIS3P1 COPZ2 MELK BEST2 COL18A1 COPS7B IFT122 ECEL1 RRAGA CRH
CCND2 AKR1C2 APMAP TRIM2 CCT6A ARHGAP11A CYP2E1 COLGALT2 GTF2E2 CCNA2 COL1A1 CPOX APLP1 FZR1 ENPP1 DRD1 P2RY2 MTMR7 RMC1 DSG2 CDKN2A FAM182B CCNA1 PGM1 ITGB4
NOX1 TMEM230 FBXL14 AP3B1 TCP11L1 LMO4 ATXN2L ETV2 APBB2 CXCL5 BCL7C WWC2 SEC63 TCP10L3 SLC17A7 DICER1 RNH1 PPP1R3D C11orf71 CCND1 SDHAF3 DZIP1 PNP CDC14B LST1
TAF7L KATNA1 DNMT3L IGHM ARSD NEU2 ZKSCAN5 NBR1 CCKBR FAM234B BCL6 PAGR1 NCR3 NPM1

Down-regulated or lower (218):
ABCG1 ACOT13 ACTB ACTR5 ADAMTS7 ADAMTS9 ADCY1 ADD3 ADGRE3 ADM AKR1C1 AKT3 ALMS1 ALX3 AMD1 AMH ANK1 ANKRD36BP2 AP1M2 APAF1 APPBP2 AQP1 ARHGAP35 ARHGDIB ARHGEF40
ARID4B ARID5B ARL3 ARMC8 ARSB ASB1 ASGR1 ASIC2 ASMT ATP2A3 ATP5MJ ATP6V1D ATP9A AURKA B3GALT1 BAD BCL2L10 BCR BEND5 BIN1 BLCAP BTN3A1 C2CD2 CACNG2 CADM4
CALM1 CALML3 CALU CAMK2G CAP2 CAPZB CASKIN2 CASP10 CASP3 CCDC106 CCL18 CCL5 CCNF CD207 CD47 CD6 CDC16 CDH18 CDHR1 CDKL5 CDV3 CENPM CES3 CFAP410 CGREF1
CHIC2 CHRNA4 CIRBP CISD1 CLASP1 CLCNKB CLDN7 CLDN9 CNOT7 COA1 COL10A1 COL11A1 COL16A1 COL4A6 COL5A1 CRB1 CRIM1 CRYZ CTRL CYB561D2 DAXX DCAF7 DCAKD DCK DDX43
DEGS1 DHRS2 DMAC2L DNAH9 DNAJC6 DSCC1 DUSP3 DUSP4 EED EHD1 EHMT1 EIF2AK1 ELMO1 EPB41L1 EPRS1 ERLIN1 FAM13A FBXL5 FDFT1 FERMT2 FGF18 FGFR2 FLOT1 FMO2 FOLH1
FPGT FRAT1 FRAT2 FTSJ1 FUBP1 G6PC2 GAPDH GATA3 GFER GFI1B GHITM GLRX GMIP GNAS GORASP2 GPAA1 GPATCH1 GPATCH3 GPD2 GPLD1 GPR25 GPRASP3 GTF2A1 GTF2H5 GUCA2B
GUCY1A2 H2AC8 H2BC5 HAMP HHEX HLA-DMA HMG20B HROB HSPA9 IDH2 IKBKE JMJD6 KNG1 LINC00574 LINC01565 LSR MNAT1 MVB12B NENF NIPSNAP1 NR1H2 NTRK2 OPLAH OXCT1 PCLAF
PCM1 PHKB PIGB PLSCR2 PLSCR4 PLXNA1 PPIL2 PRDX6 PSMC6 PSME2 PTPRC PUF60 QTMAN RAB21 RAB3GAP1 RFX5 RPL18 RPN1 RRN3 SGF29 SH3BP5 SHB SIKE1 SKIC2 SLC22A1
SLC3A2 SMAD3 SMNDC1 SPTAN1 SSTR3 STAT5B TCERG1 TFDP1 TIMM17B TMCO1 TMEM109 TRAM2 TUBB6 UBE2L6 UTP25 VPS72 XBP1 ZC2HC1C
